Organism: Mus musculus
Source: Enrichr library Disease Perturbations from GEO
Set type: genes differentially expressed in disease samples or models against controls
Resource: http://www.ncbi.nlm.nih.gov/geo/

Up-regulated or higher (380):
Tmx2, Naa30, Tmem167b, Chuk, Jak2, Il1r2, Slc2a1, Lgr4, Atg4c, Rab22a, Gbe1, Vta1, Leprotl1, Tmem255a, Snord73b, Smim3, Cep63, Slc38a4, Mir18, Rps13, Ica1, Cript, Thyn1, Timp1, Mfsd11,
Serpina1b, Pih1d1, Pdk1, Tgif1, Plp2, Ctnnal1, Gas2l3, G2e3, Cxcr2, Lrrc40, Gm10754, Asic3, Tvp23b, Il1b, Hnrnph2, Lpcat2, Snora44, Socs2, Cdkl5, DEAR1, Slc9a6, Bhlhb9, Mir410, Ergic1, Arpc5,
Tgds, Mettl2, Hk2, Retnlg, Cep170, Arfip1, Trappc2l, Ube2h, Chmp1b, Slpi, S100a9, Clec4d, Dnm3os, Mmp13, Hmgcr, Dr1, Eif3f, Tomm6, Ccl28, Tprkb, Casp12, Gabpb1, Mcoln2, Rras, Coxfa4l2,
Gpi1, Hcar2, Cd53, Cep192, Ccng1, Mir140, Lrrc8d, Plek, Tbp, Mpped2, Plaur, Acsl3, Rida, IL1F9, Ccl6, Tmed4, Xlr, Tspan6, Clec4e, Tfrc, Jchain, Atp10a, Ric8b, Mgst2, Riox2,
Ndufb4, Mmp3, Ptgs2, Rbsn, Hax1, Brcc3, Bet1, 5730455P16Rik, Thap6, Psmd12, Ccdc59, Mmp10, Mlxip, Phpt1, Tlk2, Mir186, Lrp12, Surf1, Ptpn4, Rfc1, Atp6v1f, Plet1, Sod2, Panx3, Lyz2,
Copb1, Snord16a, H2-Ab1, Tbc1d19, Scarna17, Mospd1, Impa2, Glcci1, Chil3, Rrs1, Fyb1, Mis18a, Slc35b3, Phxr4, Ggct, Snord85, Mlf1, Ints13, Ncbp2, Ca5b, Cyth1, Sdhb, AW112010, Farp1, Poglut2,
Mcpt8, Sars1, Riok2, Itgb8, Igsf6, Znhit1, Calml3, Dhx36, Amn1, Med21, Tmem50b, Cenpf, Slc16a4, Snord49b, Denr, Stk4, Lif, Saa1, Tmem60, Utp11, Rnf170, Slc39a8, Fas, Il6, Rian,
Sestd1, Uchl3, Ptcd3, Gdi1, Mix23, Crbn, Fabp5, Ly96, Atp6v0d1, Pcca, Chi3l1, Fnip1, Skic8, Bpifb1, Fgg, Krit1, Itga6, Lcn2, Ngf, Plekha3, Gstk1, Adipor2, Serpina3n, Kin, Scd2,
Sqle, Ncapg2, Cetn2, Slc39a14, Ifit3, Praf2, Dctn5, Phaf1, Cxcl2, Tmem126b, Enc1, Pdpn, Nus1, Rbm45, H2-Aa, Cd74, Hp, Acsl4, Ca12, Ahsa1, Mob4, Ccnb1, Ppat, Arxes1, Saa2,
Mcee, Cd300lf, Ift25, Rnpc3, Dcaf7, Psmc6, Sc5d, Mybl1, Gbp2, Slc41a1, Emb, Ndufs5, Mycbp, Usp32, Supt3, Snrpb2, Dynlt2b, Taf7, Crlf3, Mrpl23, Mgat4a, Agfg1, Trappc1, Decr1, Aebp1,
Cyp7b1, Zfp326, Wdr45b, Epyc, Vma21, Rmp24, Tmem39a, Adamts5, Ube2s, Drap1, Sec11c, Trappc4, Fads2, Elovl6, Tgfb2, Txndc17, Cryz, Slc7a11, Gm44504, Plekhf1, Zbtb11, Mmp8, Saa3, Il1a, Galnt7,
P2rx4, Rny1, Alox5ap, Stom, Atp6v1b2, Cers2, Tyrobp, Il13ra1, Mgat2, Hat1, Ctla2a, Plau, Tcp11l2, Igbp1, Snord38a, Acer3, Qser1, Gmfg, Serpinb1a, Cd44, Krt16, Wdr83os, Snord35a, Wtap, Snora20,
Eno1, Birc2, Snora69, Pdrg1, Csnk2a2, Mphosph10, F5, 2610008E11Rik, Ccdc90b, Cxcl5, Ddx10, Fastkd2, Polr1f, Mir380, C3, Pfdn5, Otud4, Alox12, Fpr1, Nae1, Arhgap32, Steap4, Sap30l, Lilrb4b, Parp8,
Uba6, Pigu, Katnbl1, Rras2, Spp1, Nmi, Mien1, Mapre3, Rbis, Slc35d1, Isg20, 4930523C07Rik, Jpt2, Ifitm6, Dars1, Uchl4, Cstdc4, Rgs1, S100a1, Fabp7, Orc4, Ear1, Moxd1, Lilrb4a, Emc3,
Zfp938, Chd6, Acadm, Arl8a, C1qtnf3, Mmp12, Snord95, Kcnrg, Morc3, Noazfp, Pold3, Nos2, HPVC-PS, Olr1, Glrx3, Skap2, Aftph, Sdf2, Pstk, Ipp, Ap3s2, Dpcd, Rnf38, Abitram, Rfc3,
Erv3, Trim59, Odf2l, H19, Gabarapl2

Down-regulated or lower (220):
1110059E24Rik 2810408M09RIK 4930522L14Rik 7330403C04Rik A630089N07Rik Abi3bp Acta2 Adamts2 Adgrf5 Adgrl2 Adipoq Ahsp Akr1c12 Akr1c19 Alg3 Amy1 Ang Angptl1 Angptl7 Apoo Ar Arhgap24 Arl15 Arrdc4 Aspn
Atg4a B430212C06Rik Bglap Bglap2 Bmp4 Bmp5 Bmp6 Brms1l C1qtnf12 Ca2 Ca3 Casp1 Cav1 Cbln1 Cbr2 Ccdc3 Cdh11 Cdh2 Cdon Cfh Cilp Clec2d Clu Cnn1 Col1a1
Col1a2 Cpeb2 Cped1 Crip2 Csrp2 Cxcl12 Cxcl9 D130046C19Rik Dctn2 Dipk1a Dmac2 Dnajc15 Dpep1 Dpt Ebf1 Ecm2 Ecrg4 Efna5 Egfl6 Eola1 Esm1 Fam216a Fbln5 Fgf7 Fhl1
Filip1 Fkbp14 Fmo1 Fmo2 Foxd1 Fra10ac1 Fst Fv1 Gas6 Gdpd2 Gfm1 Gins4 Gm10857 Gm15446 Gm5617 Gosr1 Gsta4 Gstm5 H2ac6 H2bc11 H2bc13 H2bc7 Hba-a1 Hbb-b1 Hbb-bt
Htra4 Ifitm3 Ift46 Igfbp5 Iigp1b Iigp1c Il4i1b Itga11 Itgbl1 Jkamp Kazald1 Kera Lepr Lpl Lyrm4 Map1b Ebf3 Med6 Mettl21a Mfsd1 Mir181a-1 Mir300 Mir376b Mir450b Mir99a
Mirlet7e Mmachc Mme Mrps21 Mstn Mtres1 Mustn1 Myh11 Myl9 Myo1b Mzt1 Ndufb8 Ndufs3 Nenf Nexn Npy Ogn Id3 Pappa Pde7b Pdgfrl Phex Plac9 Plpp3 Plxna2
Postn Ppih Ppp1r14a Prdx2 Prrx1 Prxl2a Ptchd1 Ptprd Rai14 Rdh14 Rfc4 Rgp1 Rhd Rnu12 Rpp38 S1pr3 Satb2 Selenop Sema6d Septin2 Serpina3f Serpine2 Serpinf1 Serping1 Sfrp4
Slc26a7 Sat2 Snora28 Snora75 Snord118 Snord14e Snord42b Snord53 Sparcl1 Spred2 Stk39 Taf9b Tagln Tceal1 Tceal9 Thbs4 Thumpd3 Tlk1 Tmem254 Tnc Tnmd Tnnt2 Tomm5 Tpm2 Tpst1
Treml4 Trf Ube2n Ublcp1 Uqcr11 Ust Vbp1 Vcam1 Vcan Vegfc Vgll3 Vps26c Yae1d1 Zbtb8os Zc3h12c Zfp414 Zfp882 Zfp931 Zfp932 Zfp975

Gene set: chronic myeloid leukemia DOID-8552 mouse GSE48438 sample 501
Study: GSE48438
